Kif20A Soft Activating Pi3K-Akt GSE140074 1
Homo sapiens, Enrichr library RNAseq Automatic GEO Signatures Human

Study: GSE140074
Set type: genes differentially expressed between conditions of a GEO RNA-seq study

Up-regulated or higher (250):
AARS1 ACTA2 ADAMTS6 ADM2 AJUBA AKAP12 ALDH1A3 ALDH1L2 AMIGO2 AMOTL2 ANKRD1 APLP2 ARHGEF2 ASNS ATF4 BCL2L1 BRI3 BTG1 C11orf68 CAPG CARS1 CASTOR1 CBS CCN1 CCN2
CCNI CD274 CD44 CDC42EP1 CDC42EP2 CDC42EP3 CDH13 CEBPB CEBPG CHAC1 CHI3L1 COX7A2L CTH CTSD DDIT3 DDIT4 DLC1 DUSP5 EEF1A1 EEF1G EGR1 EIF1 EIF4EBP1 EMP1 EPAS1
EPHA2 ERN1 ERRFI1 ESM1 ETS1 ETV5 F3 FAM107B FHL2 FOSL1 FOXD1 FTH1 FTL FYN FZD8 GADD45A GADD45B GALNT12 GARS1 GDF15 GFPT2 GPT2 GSN GSTO1 GTPBP2
HBEGF HECW2 HERPUD1 HMGA1 HOXB9 HPCAL1 HSD11B1 IARS1 IFRD1 IL1B INHBE ITGA3 JAG1 JDP2 KCNG1 KLF4 LAMB3 LARP6 LCP1 LGALS1 LIF LMO4 LOC102724560 LRRC75A LURAP1L
MAFF MAFK MAP1LC3B MARS1 MCL1 MT-CO1 MT-CO2 MT-CO3 MTHFD2 MXRA7 MYC NDRG1 NEDD4L NFE2L3 NFKB2 NPAS2 NPC1 NSMCE1 NTN4 OAF OGT PALM2AKAP2 PAPPA2 PCK2 PHGDH
PLAT PLAU PLAUR PMAIP1 PPP1R15A PRDX5 PSAP PSAT1 PTGES PTX3 PVR PYCR1 RACK1 RBCK1 RELB RFTN1 RGMB RND3 RNF41 RPL10 RPL11 RPL12 RPL13 RPL13A RPL15
RPL18A RPL19 RPL22L1 RPL23 RPL26 RPL27 RPL27A RPL3 RPL30 RPL31 RPL32 RPL34 RPL35 RPL36 RPL36A RPL37 RPL37A RPL39 RPL4 RPL41 RPL7A RPL8 RPL9P8 RPLP0 RPLP1
RPLP2 RPS11 RPS13 RPS14 RPS15A RPS16 RPS17 RPS18 RPS19 RPS20 RPS21 RPS27 RPS3 RPS3A RPS4X RPS5 RPS6 RPS6KA2 RPS8 RRAS SARS1 SDC4 SEL1L3 SERPINB2 SERPINE1
SESN2 SH2B3 SHMT2 SIAH2 SLC1A4 SLC1A5 SLC38A1 SLC3A2 SLC6A9 SLC7A1 SLC7A11 SLC7A5 SNHG32 SOX9 SPOCD1 SPRY2 SPRY4 SQSTM1 SRGAP1 SRPX STC2 TGIF1 TGM2 THBS2 THSD4
TIMP1 TMBIM6 TMEM158 TNFRSF10B TOX2 TPBG TPP1 TPT1 TRIB3 TSPO TUBE1 TUFT1 TXNIP TXNRD1 UAP1 UGCG UPP1 VEGFA VGF WARS1 WIPI1 XBP1 YARS1 ZFAND3 ZFP36L1

Down-regulated or lower (250):
PTPRK, MBNL1, LPCAT2, ARHGAP11A, TRIP11, WASH5P, HMGCR, FN1, MYO5A, NIN, NEK2, BCLAF1, ASPM, COL12A1, TTK, SMC6, GCC2, TONSL, GOLGA8A, NCAPG, KIF5B, CHD4, LMO7, ASH1L, BRD8,
EIF5B, PHIP, NLGN2, MKI67, FUBP1, CLSPN, DHRS2, ZC3H13, CDC20, POLR2A, HCFC1, PHF3, KIAA0586, OPA1, TFRC, HSPH1, SMC2, SCARA3, IDI1, HSPA1A, PLXND1, DHCR24, PPIG, SYNE2, CEMIP2,
KPNB1, ZNF488, CSE1L, ALCAM, CDCA3, SEPTIN2, ROCK1, NIPBL, KTN1, FAM111B, DHFR, FAT1, TPR, PRR11, KIF18B, DDX46, MYH10, SRSF2, PER3, DEPDC1, RIF1, SLC26A2, TOPBP1, BPTF, HNRNPA2B1,
MTOR, ID3, ACAT2, NAA15, CENPF, UACA, SMAD6, NCAPD3, NUF2, LSS, RTEL1-TNFRSF6B, MIS18BP1, XPO1, SETX, KMT2E, TIMELESS, BUB1B, GEN1, SRRT, SAMD9, SLC26A6, CDKN2C, BRCA1, KNL1, ANKRD12,
TICRR, KIF11, HMGCS1, BUB1, SFPQ, ASCC3, GTSE1, SASS6, RANBP2, PIK3C2A, HELZ, CKAP2, PRRC2C, NKTR, PBK, PCNT, ID1, TNRC6A, NUCLEOLIN, TOP2A, PRC1, TTC3, MTCL2, GOLGB1, CCDC88A,
SLK, CCAR1, SMCHD1, ANKRD52, UTP20, CAPRIN1, THBS1, TMTC3, COL7A1, PLK1, FASN, KPNA2, ANKRD26, ATAD5, SYNGAP1, CRYBG1, CKAP2L, LPCAT1, DST, DLGAP5, PPFIA4, ECT2, POLE, ATRX, SERPINE2,
SPDL1, PTPRJ, KMT2D, CEP290, CD109, CHD9, GNG2, DHX9, ESPL1, TCF4, PRP4K, HSPA8, LRP8, TNS2, SMC1A, TROAP, DZIP3, CFAP44, FOXM1, BDP1, MPHOSPH9, CCNB1, PCM1, RESF1, MLEC,
LRRK1, PPIP5K2, RBBP6, CIP2A, INCENP, KMT2C, KIF20B, SMC3, SIK2, CENPE, COL4A1, CEP55, TET2, TMF1, GOLGA8B, CASP8AP2, ROCK2, H2AX, DNAJC13, CCNA2, DOCK10, COL5A1, INSIG1, CCDC18, CBX5,
NUSAP1, HSP90AA1, ATAD2, LGR4, PFKFB4, POLQ, KMT2A, SMC4, BHLHE41, BOD1L1, LYPD1, SRRM2, CIC, AKAP9, PEG10, ZNF638, PBRM1, RRBP1, ANLN, TMPO, AHCTF1, SPAG5, GABRE, SPEN, HSPA1B,
CEMIP, CIT, HERC2, SAPCD2, SGO2, HERC2P2, ZNF292, CEP192, BIRC5, MMP16, BRCA2, EIF4G1, TPX2, LMNB1, GOLIM4, NRP2, CPAP, PLEKHA7, GOLGA4, KIF14, APC, HMMR, QSER1, PSIP1, NUMA1
